Gene set: CPC006 HA1E 24H-fk506-22.2
Species: Homo sapiens
Database: Enrichr library LINCS L1000 Chem Pert
Set type: genes differentially expressed after treatment with a drug or compound
Resource: https://clue.io/

Up-regulated or higher (70):
ABCC5 ABHD6 ACTL7A ALG12 ALX3 AMIGO2 AP2S1 APEH APOE APOOL ARHGAP19 ATXN2L BCL2L10 BHLHE40 CA4 CCDC144A CD209 CD58 CDH3 CEP76 CHP2 CYP2E1 DNASE1L2 DNMT1 FKBP1A
GABRP GTF3C2 HDAC6 IDUA IGHM IL13RA1 IMPG1 INF2 ITGA10 KCNJ12 KCNQ2 KCNS1 KERA KIF22 KRT4 LDLRAP1 MAPRE3 PLS1 POLR1HASP POU4F2 QPCTL SH3BP5 TBC1D1 TFAP2A TJAP1
TMEM50A UBE2C UBR7 ZNF148 ZNF783 ZNF813 ZNF839 ZNF84 ZNF93 ZNHIT1 ZNHIT2 ZNHIT3 ZNRF4 ZP2 ZPBP ZRSR2 ZSCAN12 ZSCAN16 ZYX ZZEF1

Down-regulated or lower (58):
- ABCB6 (ATP binding cassette subfamily B member 6 (LAN blood group))
- ADAM18 (ADAM metallopeptidase domain 18)
- ADCY2 (adenylate cyclase 2)
- AKT1 (AKT serine/threonine kinase 1)
- APPBP2 (amyloid beta precursor protein binding protein 2)
- ARHGAP28 (Rho GTPase activating protein 28)
- ARID5B (AT-rich interaction domain 5B)
- ATF4 (activating transcription factor 4)
- ATG9A (autophagy related 9A)
- BABAM2 (BRISC and BRCA1 A complex member 2)
- BAP1 (BRCA1 associated deubiquitinase 1)
- BATF (basic leucine zipper ATF-like transcription factor)
- BUB1 (BUB1 mitotic checkpoint serine/threonine kinase)
- C11orf71 (chromosome 11 open reading frame 71)
- C6orf62 (chromosome 6 open reading frame 62)
- CA12 (carbonic anhydrase 12)
- CBFA2T2 (CBFA2/RUNX1 partner transcriptional co-repressor 2)
- CCDC59 (coiled-coil domain containing 59)
- CCDC93 (CCC complex scaffolding subunit CCDC93)
- CCT8L2 (chaperonin containing TCP1 subunit 8 like 2)
- CCZ1 (CCZ1 vacuolar protein trafficking and biogenesis associated)
- CDH2 (cadherin 2)
- CDKL1 (cyclin dependent kinase like 1)
- CLCN7 (Cl-/H+ antiporter 7)
- COPZ2 (coat protein complex I subunit zeta 2)
- CPS1 (carbamoyl-phosphate synthase 1)
- CR2 (complement C3d receptor 2)
- CREB3L1 (cAMP responsive element binding protein 3 like 1)
- CTDSP1 (CTD small phosphatase 1)
- DHRS2 (dehydrogenase/reductase 2)
- DPYD (dihydropyrimidine dehydrogenase)
- DRAM1 (DNA damage regulated autophagy modulator 1)
- DSG2 (desmoglein 2)
- EIF3M (eukaryotic translation initiation factor 3 subunit M)
- ELOC (elongin C)
- ERBIN (erbb2 interacting protein)
- FAIM (Fas apoptotic inhibitory molecule)
- FNDC4 (fibronectin type III domain containing 4)
- GMNN (geminin DNA replication inhibitor)
- GNAS (GNAS complex locus)
- GORASP2 (golgi reassembly stacking protein 2)
- GULP1 (GULP PTB domain containing engulfment adaptor 1)
- HBB (hemoglobin subunit beta)
- LOXL1 (lysyl oxidase like 1)
- LSM14A (LSM14A mRNA processing body assembly factor)
- NAXD (NAD(P)HX dehydratase)
- NCK2 (NCK adaptor protein 2)
- NOTCH1 (notch receptor 1)
- PRCP (prolylcarboxypeptidase)
- RAB11B (RAB11B, member RAS oncogene family)
- REX1BD (required for excision 1-B domain containing)
- RFX5 (regulatory factor X5)
- SMC4 (structural maintenance of chromosomes 4)
- SSBP2 (single stranded DNA binding protein 2)
- ST3GAL5 (ST3 beta-galactoside alpha-2,3-sialyltransferase 5)
- TMEM97 (transmembrane protein 97)
- TSKU (tsukushi, small leucine rich proteoglycan)
- XBP1 (X-box binding protein 1)
